# Dnmt3A Reads Connects H3K36Me2 GSE140304 1

Organism: Homo sapiens
Source: Enrichr library RNAseq Automatic GEO Signatures Human
Set type: genes differentially expressed between conditions of a GEO RNA-seq study

Up-regulated or higher (250):
ACSS2, ADAM15, ADAR, ADCY1, ADCY6, ADD2, AGAP1, AGAP3, AKT3, ANK3, ANKRD36BP2, ANXA11, AP000769.1, ARFGEF3, ARHGEF11, ATP1A1, ATP2B4, BACE2, BAIAP2L1, BAZ2A, BEX3, BMF, C5orf63, CALCOCO1, CAMK1D,
CBS, CCPG1, CD276, CD55, CD9, CDK18, CDK6, CDR1, CDT1, CELSR2, CERCAM, CHAC1, CHD7, CILK1, CLU, CMTM7, COPA, CORO7, CR2, CREB3L2, CRIM1, CTBP2, CTDSP2, CTIF, DAB2IP,
DCAF8, DDAH1, DDIT3, DDIT4, DHCR7, DNHD1, DNMT3B, DOCK5, DPY19L2, DPY19L2P2, DPYSL3, DUSP5, ECE1, EEF1A1, EEF1G, EEF2, EIF4B, ELFN2, ENAH, ENTREP3, ETV3, ETV5, F11R, FADS1, FADS3,
FAM117A, FHL1, FOXP2, FTL, GAA, GAB2, GABBR1, GALNT14, GALNT2, GAPDH, GLCCI1, GLG1, GOLGA2P7, GRAMD1A, GRN, GYG1, HBP1, HDAC7, HERPUD1, HIP1, HIPK2, HIVEP2, HLA-A, HLA-C, HMGA1,
HOXB9, HSPG2, IDH1, IGF1R, IGF2BP2, IGF2R, IGKV3-15, INHBE, IRF2BP2, ITGB7, ITM2C, JDP2, JPH1, JUP, KDELR1, KIAA1217, KIAA1549, KIAA1671, KIF1B, KLF13, LGI2, LPCAT4, LRP1, LRRC75A, MAML3,
MAP1B, MAPK13, MAST4, MBNL1, MCL1, MELTF, MKRN1, MT-CO2, MT-ND1, MTHFD2, MTPN, MTRR, MTURN, MYC, MYH9, MYO1D, MYO5B, NAV1, NCAPD2, NDRG1, NEO1, NR4A1, NUP210, OBSCN, OGFRL1,
OTUD5, PABPC1, PAN2, PBXIP1, PCBP2, PCSK6, PERP, PHGDH, PHKA1, PIK3IP1, PIM2, PIP5KL1, PLAAT4, PLAGL2, PLD3, PLD4, PLEKHA7, PLEKHG4B, PLS3, PLTP, PLXNA2, PMEPA1, PODXL, PPM1H, PPP1R15A,
PPP1R2, PPP1R3B, PRKCSH, PRR15, PRXL2A, PTP4A3, PTPRF, RAB11FIP5, RAB15, RAI14, RARA, RASA4, RERE, RGS16, RNF187, RP5-862P8.2, RPL23AP42, RPL3, RPL7, RPL7A, RPLP0, RPS3, RPS6KA2, RUNX2, RUSC1,
RXRA, SCD, SDC1, SDHA, SELENON, SELPLG, SESN2, SH2B3, SH3BP4, SHMT2, SINHCAF, SLC37A4, SLC7A1, SLIT1, SMARCC2, SNTB1, SPATA13, SPATS2, ST14, ST6GAL1, ST6GALNAC4, STAT2, STAT6, STC2, STXBP1,
TAGLN2, TCAF1, TCN2, TEAD1, TKT, TMBIM6, TMEM123, TMEM198B, TNFAIP2, TNFRSF17, TRIB3, TRRAP, TSC22D3, TUBB2B, TXNDC5, UBE2H, VOPP1, WNT10A, YBX3, ZBTB7B, ZNF275, ZNF385A, ZNF618, ZNF862, ZYX

Down-regulated or lower (250):
IL6ST, RAC1, DOCK2, PAQR4, CCR1, COX6C, DEDD2, SH3BGRL, FOXP1, WIPF1, JCHAIN, HLA-DPA1, BTBD9, HSPH1, HMGB1, UBE2J1, SUB1, B2M, FAM53B, IGKV3D-15, MT-ND2, CACNA1A, MTRNR2L12, CYTH1, EIF4G2,
HSDL1, MT-ND5, RGL1, SMS, CD48, MEF2C, LAIR1, TMEM14C, AC004057.1, KCNJ6, TUBA1B, POLR2K, RPS21, CCM2, IL32, VPS13B, UBE2Q1, TTN, PPIAL4G, SFPQ, PTPRM, CORO1A, RESF1, C21orf91, NHERF1,
ST8SIA4, HSPA8, HSPA1A, DNPH1, RBMS3, DDX24, H4C9, GJA1, HNRNPAB, SMAP2, DDX5, CALR, HOMER3, HNRNPL, PRKD3, LRRK1, RPS19, IFNAR2, BCLAF1, HMGB2, HNRNPA3, FAAP20, STAG2, SEC11C, DHX9,
ANKRD12, ITGAL, LRRN1, MT-ND6, ALDOA, MT-CO1, NOPCHAP1, GUCY1A1, PFN1, SAMD9L, MOB3A, ATF5, SVIP, ARHGDIA, ITGB8, MED12, PAK2, RPS27A, ONECUT2, DDX6, CD74, FZR1, CACYBP, MAFG, RPS28,
HGF, CELF2, HNRNPU, BCL9, ITGA4, AHR, DNAJA1, P2RY10, KCNK6, BIRC3, RNGTT, PGK1, H2BC12, SON, SATB2, NDUFB1, CLTC, TNFAIP3, ACTG1, LEF1, HSP90AA1, TPM3, SEPTIN11, STIP1, LDHA,
SET, KIAA1549L, MSN, GNA13, HLA-DRB1, CBX5, CDK14, ID2, DNAJB1, DPYSL2, ERGIC1, MYO5A, MATN2, HSPE1, ODC1, NBPF14, TBCB, MTATP6P1, FBXO3, H1-2, BMI1, PCDH9, NECTIN1, CD47, H3-3A,
HSP90AB1, TRA2A, MBD2, SPCS3, FLNA, COX7B, SELENOT, SRSF1, NOTCH1, MYO1F, PSMB4, GPRIN3, KCNA3, CAST, SEC61G, MYOF, ATP5PD, KCNJ15, SLC16A7, SMC4, SOD1, ICOSLG, YWHAB, HNRNPUL1, TNFRSF1B,
GPD2, POU2AF1, TMSB4X, HSPA1B, LCP1, TACC1, HLA-DRA, SUMO2, TUBB, AP1S2, ACTB, MT-ND4, MYLK3, PRKAR1A, RAB5B, MROH7, INTS6L, TUBA1C, CCDC69, BEST3, HNRNPH1, HMGN2, STEEP1, RBM8A, PLP2,
FABP5, RPS24, UBC, TPM4, MTRNR2L1, TARDBP, MT-CYB, ZFP36, SH3BGRL3, NAV2, DCLK2, CAMK2D, FAM241A, IL2RG, HLA-DQA1, MBNL3, UBE2A, KIF4A, HNRNPK, HLA-DPB1, PITPNC1, RPL36A, PTMA, H3-3B, ZNF585B,
MT-CO3, CANX, RBM47, HES6, CDC6, SSR1, IKZF2, ANXA6, ARHGAP30, MKI67, ASPM, PCSK5, IGKC, YWHAZ, IGKV3-11, PBX2, DHFR, PDE4DIP, MT-ATP6, RAB30, HIVEP3, OLFML2B, ARHGDIB, MALT1, NME1

Study: GSE140304
